# LYRM9

Organism: Homo sapiens
Source: CM4AI KOLF21J CRISPRi Gene Perturbation Atlas, Harmonizome

Up-regulated genes (329):
S100A12, TPD52L2, IFITM5, SLC22A8, CPSF2, LRRC37A3, TNR, TMX1, MANSC1, GALR3, PASD1, CEACAM19, LTB4R2, CPSF4L, SLC22A10, CHST3, SPRYD7, ABCA6, UNC45B, C3orf80, CSRNP1, LORICRIN, GSTT2B, LILRB3, WNT3A,
TULP2, CEACAM6, ZSCAN25, ATCAY, PIGBOS1, PLA1A, MIP, TMEM176A, ERI2, PDCD6IP, PARD3, POTEI, EGFL6, P2RY2, ACSF3, LBP, LRRC66, GOLGA8K, FCER2, NOX1, XPNPEP2, IL17B, COP1, CLDND2, KASH5,
DUXA, MRC1, CCDC192, PXT1, GASK1B, CIB4, CCDC163, CUL3, CYB5R4, GPRC5D, CERKL, NPPB, PCARE, NFILZ, TMEM88, CFD, SUCLG2, HBA2, ACOT12, MAB21L1, PNMA5, C20orf202, GAB1, SLC22A11, GSC2,
RNF11, GATA3, METTL6, HSD17B13, MED12L, CA4, NTSR2, MNAT1, WDR26, EGR3, TMEM275, H3C13, IL13RA2, RIT1, PIGX, LY6G6F, SSRP1, ANKRD13D, PSME4, DMRTA1, POLG, ADCY4, CYP4X1, TTC34, SAXO4,
CELF5, GABRB1, ERFE, ANKRD63, USP17L2, SLC30A6, TBX1, RAB7B, SMIM43, PGA3, PRKAR1A, ABCG8, HNF1A, LPCAT1, ASCL3, SCGB1A1, MKKS, SMAP1, TMPRSS11F, FGD2, TASP1, ART1, ADAM23, VPS35L, GNE,
DENND5A, TEX13C, ZNF835, ASCL5, GPRC6A, ZMIZ1, DMRTB1, NOL3, ARL3, NAA11, XKR3, CLDN2, RNF17, SLC7A9, MAGEC3, WFDC8, JARID2, TTC39C, ALDOC, PLEKHS1, B4GALT7, LHCGR, LVRN, CARF, ARHGEF16,
ZNF672, OR1L6, RHOD, TSHZ2, MSX1, PRSS21, ZNF142, ACBD6, C2orf78, SLC7A4, CHRNB2, TCF15, MBTD1, LRRC24, FXYD4, TCP11L1, FBXO41, ARHGAP15, SHOC1, CSNK2A3, CCDC7, GAGE10, CUL2, IDUA, POF1B,
SPATA25, TGM6, CRYZL1, CLEC18A, DYNC1LI1, DMRT1, MPO, ZBTB14, DRC5, PRDM15, ATF6B, H3-7, GAPDHS, MAG, SLX1A, SYCE3, ALOX15B, SLC39A4, LINGO2, WNT16, GMFB, GCOM1, SHC4, TMPRSS11E, C1QL2,
TSHZ1, RAB36, TIMD4, HES7, CD99, DUSP26, ANKRD55, MRPL35, ART4, GLRA3, MYO10, LRG1, ATP11B, MOS, NEURL2, EGR2, CSAG3, SLC5A3, NLRC3, HMGN4, BTK, OIT3, CALHM1, RTL5, MYLK2,
S100A14, KCNE1, SLC16A2, CPHXL, CD274, KLK11, CYP4B1, MEIOC, IGBP1, LRRK2, PLA2G2C, PRF1, OR1C1, TAOK1, PRKAG3, NUTM2D, ADAM7, MINAR1, TDRD10, NPFFR1, CYP4A22, NPY5R, PCDHB6, CRX, LARGE2,
OR8A1, TKTL1, CABCOCO1, GBP4, CEMP1, SPATA31H1, XYLB, NLRP14, AUTS2, MSLN, TGFBI, OR52E5, ZNF836, SLC6A3, NAT10, C3orf49, HAVCR1, LKAAEAR1, CTSC, ANKRD42, COXFA4L3, GSTA2, TMEM151A, TTN, SPINT3,
RIBC1, UFC1, CXCL16, GAP43, NT5C1A, RSPH4A, TMEM80, MPP4, CATSPERH, CCNP, FAM167A, KCNJ2, MBD3L3, ACP7, L3MBTL4, TAFA3, CTRC, BRDT, C9orf152, OR11A1, SACK1B, POPDC2, ZDHHC11B, ATP13A4, ALAD,
SCNN1G, PRPH, AHSG, CHRNB3, B4GAT1, TMEM82, FGD4, MUL1, NPHS2, S100A1, SLC25A52, CD177, HTR3B, OR10A4, GPR179, PYCR2, CD34, PCDHGA3, MYO1E, LYZL6, TF, ZKSCAN5, HHLA2, ADA2, STRC,
SLC22A5, CD68, CD80, BMP2
